Organism: Homo sapiens
Source: Harmonizome dataset CMAP Signatures of Differentially Expressed Genes for Small Molecules
Set type: small molecule perturbation
Association: gene-small molecule associations by differential expression of gene following small molecule perturbation
Measurement: gene expression by microarray

Increased expression (100):
- NFRKB (nuclear factor related to kappaB binding protein)
- RNF6 (ring finger protein 6)
- FBXO31 (F-box protein 31)
- AASS (aminoadipate-semialdehyde synthase)
- ZNF573 (zinc finger protein 573)
- ENOX2 (ecto-NOX disulfide-thiol exchanger 2)
- PPIL2 (peptidylprolyl isomerase like 2)
- IQCC (IQ motif containing C)
- HDAC11 (histone deacetylase 11)
- NCBP1 (nuclear cap binding protein subunit 1)
- OSBP2 (oxysterol binding protein 2)
- TFPI (tissue factor pathway inhibitor)
- HIC2 (HIC ZBTB transcriptional repressor 2)
- FRMD1 (FERM domain containing 1)
- BATF (basic leucine zipper ATF-like transcription factor)
- C1orf116 (chromosome 1 open reading frame 116)
- SGK2 (serum/glucocorticoid regulated kinase 2)
- SCN11A (sodium voltage-gated channel alpha subunit 11)
- KIF17 (kinesin family member 17)
- B3GNT3 (UDP-GlcNAc:betaGal beta-1,3-N-acetylglucosaminyltransferase 3)
- PPP1R7 (protein phosphatase 1 regulatory subunit 7)
- TCL6 (T cell leukemia/lymphoma 6)
- SNAPC4 (small nuclear RNA activating complex polypeptide 4)
- ZC2HC1C (zinc finger C2HC-type containing 1C)
- ZMIZ2 (zinc finger MIZ-type containing 2)
- CPN2 (carboxypeptidase N subunit 2)
- NOP16 (NOP16 nucleolar protein)
- ATAD5 (ATPase family AAA domain containing 5)
- OGFR (opioid growth factor receptor)
- SLC9A3 (solute carrier family 9 member A3)
- GLB1L (galactosidase beta 1 like)
- LRP4 (LDL receptor related protein 4)
- SULT1A2 (sulfotransferase family 1A member 2)
- CLTCL1 (clathrin heavy chain like 1)
- MIR9-1HG (MIR9-1 host gene)
- HEXIM1 (HEXIM P-TEFb complex subunit 1)
- REPS1 (RALBP1 associated Eps domain containing 1)
- ZNF500 (zinc finger protein 500)
- CNTNAP2 (contactin associated protein 2)
- ICOSLG (inducible T cell costimulator ligand)
- RALGDS (ral guanine nucleotide dissociation stimulator)
- HSD17B6 (hydroxysteroid 17-beta dehydrogenase 6)
- ZNF141 (zinc finger protein 141)
- ITPR2 (inositol 1,4,5-trisphosphate receptor type 2)
- TOP3B (DNA topoisomerase III beta)
- CD58 (CD58 molecule)
- HERC3 (HECT and RLD domain containing E3 ubiquitin protein ligase 3)
- NEB (nebulin)
- FGF5 (fibroblast growth factor 5)
- DPYSL4 (dihydropyrimidinase like 4)
- ARMCX2 (armadillo repeat containing X-linked 2)
- PRPH (peripherin)
- CSF1R (colony stimulating factor 1 receptor)
- DVL3 (dishevelled segment polarity protein 3)
- VAMP2 (vesicle associated membrane protein 2)
- PTPRN2 (protein tyrosine phosphatase receptor type N2)
- NUP88 (nucleoporin 88)
- ATP2C2 (ATPase secretory pathway Ca2+ transporting 2)
- MEAK7 (MTOR associated protein MEAK7)
- NYNRIN (NYN domain and retroviral integrase containing)
- DCTN2 (dynactin subunit 2)
- CPZ (carboxypeptidase Z)
- SHOX2 (SHOX homeobox 2)
- ARID4B (AT-rich interaction domain 4B)
- TUBA3C (tubulin alpha 3c)
- CACNG4 (calcium voltage-gated channel auxiliary subunit gamma 4)
- KLHL22 (kelch like family member 22)
- WT1 (WT1 transcription factor)
- NUP188 (nucleoporin 188)
- GAS1 (growth arrest specific 1)
- SLCO2A1 (solute carrier organic anion transporter family member 2A1)
- SIRAL2 (SIR2 antiphage like 2)
- GAL (galanin and GMAP prepropeptide)
- PDE4D (phosphodiesterase 4D)
- HEMK1 (HemK methyltransferase 1, mitochondrial release factors N(5)-glutamine)
- LDB1 (LIM domain binding 1)
- TEX14 (testis expressed 14, intercellular bridge forming factor)
- CACNB1 (calcium voltage-gated channel auxiliary subunit beta 1)
- GNAQ (G protein subunit alpha q)
- ZNF783 (zinc finger protein 783)
- JRK (Jrk helix-turn-helix protein)
- CLCN7 (Cl-/H+ antiporter 7)
- TNFAIP6 (TNF alpha induced protein 6)
- KIAA0040 (KIAA0040)
- ZBTB43 (zinc finger and BTB domain containing 43)
- GARNL3 (GTPase activating Rap/RanGAP domain like 3)
- PDGFA (platelet derived growth factor subunit A)
- GSK3A (glycogen synthase kinase 3 alpha)
- CDKN1C (cyclin dependent kinase inhibitor 1C)
- E2F4 (E2F transcription factor 4)
- POU2F2 (POU class 2 homeobox 2)
- SIK3 (SIK family kinase 3)
- ARPIN (actin related protein 2/3 complex inhibitor)
- UNC93B1 (unc-93B1 regulator of TLR signaling)
- TSPOAP1 (TSPO associated protein 1)
- RASAL2 (RAS protein activator like 2)
- DMPK (DM1 protein kinase)
- PROX1 (prospero homeobox 1)
- SV2A (synaptic vesicle glycoprotein 2A)
- KAZALD1 (Kazal type serine peptidase inhibitor domain 1)

Decreased expression (97):
NXPH4 ANKRD13C-DT CDKL3 ZBTB22 TUT1 PLEKHO1 GJA8 H2AC15 TRPC5 CXCL3 METTL16 VEZT PDGFRL ARHGEF16 CINP CPNE7 HOXA6 TUBG2 CCT6B PRSS8 GTF2I MX1 PLA2G1B ZNF415 GRTP1
ADAM2 CDK3 PRSS53 KRI1 ZNF76 TMSB15A PIGQ PALMD DUSP8 ZNF446 MBL1P PKD1L1-AS1 RPS17P5 GNA13 LOC729164 DRC8 WDR76 LOC100127972 TINAGL1 NOCT PHKG2 SMR3A LY6D EFNB1 FCGR2A
SAMD9 ASPHD1 RBFOX1 ARMCX4 CCDC9 GPRIN2 SELENOP SPSB1 FANCC PSMB9 DNAJC28 SLC9A2 ZNF529 PLEKHG6 UGT8 RAPGEF5 PACS1 ZNF214 ALG12 NAG18 FURIN PRB3 MTA2 PAIP2B HMOX1
CIAO3 FUT1 VCPIP1 KIFC1 DGCR11 DDX6 YY2 KIAA0513 H2BC15 EDAR PLEKHB1 RNF19A KDM8 BTF3P12 GABRB2 WNT7A NEAT1 DOC2A SOBP SERGEF CCDC106 SCGB2A2

Gene list: ciclacillin-4536
